Organism: Homo sapiens
Source: Enrichr library LINCS L1000 Chem Pert
Set type: genes differentially expressed after treatment with a drug or compound
Resource: https://clue.io/

Up-regulated or higher (114):
- CACNA1F (calcium voltage-gated channel subunit alpha1 F)
- TRAPPC3 (trafficking protein particle complex subunit 3)
- CA14 (carbonic anhydrase 14)
- ARHGAP28 (Rho GTPase activating protein 28)
- APBB2 (amyloid beta precursor protein binding family B member 2)
- GNAI3 (G protein subunit alpha i3)
- GRK6 (G protein-coupled receptor kinase 6)
- LAMA3 (laminin subunit alpha 3)
- FBXO24 (F-box protein 24)
- BRIP1 (BRCA1 interacting DNA helicase 1)
- AIRIM (AFG2 interacting ribosome maturation factor)
- CCKBR (cholecystokinin B receptor)
- NUDCD3 (NudC domain containing 3)
- CA4 (carbonic anhydrase 4)
- TMEM97 (transmembrane protein 97)
- HIC2 (HIC ZBTB transcriptional repressor 2)
- IL16 (interleukin 16)
- NOTCH1 (notch receptor 1)
- DHX38 (DEAH-box helicase 38)
- GADD45A (growth arrest and DNA damage inducible alpha)
- CA12 (carbonic anhydrase 12)
- LAP3 (leucine aminopeptidase 3)
- BNIP3 (BCL2 interacting protein 3)
- CMPK1 (cytidine/uridine monophosphate kinase 1)
- ATP5PF (ATP synthase peripheral stalk subunit F6)
- FLNA (filamin A)
- PTPRF (protein tyrosine phosphatase receptor type F)
- HCG4 (HLA complex group 4)
- CD8B (CD8 subunit beta)
- ADH5 (alcohol dehydrogenase 5 (class III), chi polypeptide)
- AKR1C2 (aldo-keto reductase family 1 member C2)
- CA5BP1 (carbonic anhydrase 5B pseudogene 1)
- HSPH1 (heat shock protein family H (Hsp110) member 1)
- C1QA (complement C1q A chain)
- CCND2 (cyclin D2)
- STUM (stum, mechanosensory transduction mediator homolog)
- CNNM3 (cyclin and CBS domain divalent metal cation transport mediator 3)
- C1QB (complement C1q B chain)
- ITSN1 (intersectin 1)
- DHRS12 (dehydrogenase/reductase 12)
- CRISP1 (cysteine rich secretory protein 1)
- KIF18B (kinesin family member 18B)
- RETREG2 (reticulophagy regulator family member 2)
- UBE2C (ubiquitin conjugating enzyme E2 C)
- EDNRA (endothelin receptor type A)
- DKK3 (dickkopf Wnt signaling pathway inhibitor 3)
- ANK1 (ankyrin 1)
- DUSP1 (dual specificity phosphatase 1)
- PTPRC (protein tyrosine phosphatase receptor type C)
- NABP2 (nucleic acid binding protein 2)
- TGFB2 (transforming growth factor beta 2)
- CYP3A43 (cytochrome P450 family 3 subfamily A member 43)
- MSX1 (msh homeobox 1)
- DNASE1L3 (deoxyribonuclease 1L3)
- PAGR1 (PAXIP1 associated glutamate rich protein 1)
- CLOCK (clock circadian regulator)
- AP2B1 (adaptor related protein complex 2 subunit beta 1)
- CCDC144A (coiled-coil domain containing 144A)
- CCR9 (C-C motif chemokine receptor 9)
- CD4 (CD4 molecule)
- DNAH3 (dynein axonemal heavy chain 3)
- JAK3 (Janus kinase 3)
- NRG1 (neuregulin 1)
- EPS8L1 (EPS8 signaling adaptor L1)
- C11orf71 (chromosome 11 open reading frame 71)
- DDB2 (damage specific DNA binding protein 2)
- DKC1 (dyskerin pseudouridine synthase 1)
- HTR5A (5-hydroxytryptamine receptor 5A)
- CCND1 (cyclin D1)
- CPNE3 (copine 3)
- APOE (apolipoprotein E)
- CDK17 (cyclin dependent kinase 17)
- ACAN (aggrecan)
- COL1A1 (collagen type I alpha 1 chain)
- GYPA (glycophorin A (MNS blood group))
- GBE1 (1,4-alpha-glucan branching enzyme 1)
- NREP (neuronal regeneration related protein)
- MELK (maternal embryonic leucine zipper kinase)
- ISOC1 (isochorismatase domain containing 1)
- CYP2E1 (cytochrome P450 family 2 subfamily E member 1)
- ITPK1 (inositol-tetrakisphosphate 1-kinase)
- THAP12 (THAP domain containing 12)
- TAF7L (TATA-box binding protein associated factor 7 like)
- CCNA1 (cyclin A1)
- ZNF512B (zinc finger protein 512B)
- MCOLN1 (mucolipin TRP cation channel 1)
- TEDC2 (tubulin epsilon and delta complex 2)
- ITGA10 (integrin subunit alpha 10)
- IGHM (immunoglobulin heavy constant mu)
- CLCN7 (Cl-/H+ antiporter 7)
- DAG1 (dystroglycan 1)
- ELK1 (ETS transcription factor ELK1)
- ZNF443 (zinc finger protein 443)
- KAZN (kazrin, periplakin interacting protein)
- CREG1 (cellular repressor of E1A stimulated genes 1)
- MTERF3 (mitochondrial transcription termination factor 3)
- CORO1A (coronin 1A)
- GOLGA1 (golgin A1)
- ZNF451 (zinc finger protein 451)
- FUT1 (fucosyltransferase 1 (H blood group))
- NAXD (NAD(P)HX dehydratase)
- CDKN2A (cyclin dependent kinase inhibitor 2A)
- VCAM1 (vascular cell adhesion molecule 1)
- AKR1C3 (aldo-keto reductase family 1 member C3)
- ADRA1A (adrenoceptor alpha 1A)
- COL4A3 (collagen type IV alpha 3 chain)
- CHRDL1 (chordin like 1)
- PLS1 (plastin 1)
- DNMT3L (DNA methyltransferase 3 like)
- ANGEL2 (angel homolog 2)
- PTK2B (protein tyrosine kinase 2 beta)
- FBXL12 (F-box and leucine rich repeat protein 12)
- AMPH (amphiphysin)
- PRCP (prolylcarboxypeptidase)

Down-regulated or lower (93):
- LINC01565 (long independently transcribed non-coding RNA 1565)
- AMACR (alpha-methylacyl-CoA racemase)
- AHSP (alpha hemoglobin stabilizing protein)
- AKT3 (AKT serine/threonine kinase 3)
- EXOSC4 (exosome component 4)
- CHPF2 (chondroitin polymerizing factor 2)
- DOCK6 (dedicator of cytokinesis 6)
- LYRM1 (LYR motif containing 1)
- MTCL1 (microtubule crosslinking factor 1)
- RFX5 (regulatory factor X5)
- PPP1R17 (protein phosphatase 1 regulatory subunit 17)
- DNAH17 (dynein axonemal heavy chain 17)
- TRMT5 (tRNA methyltransferase 5)
- GNPDA1 (glucosamine-6-phosphate deaminase 1)
- ELAVL1 (ELAV like RNA binding protein 1)
- PPFIBP2 (PPFIB scaffold protein 2)
- ZC2HC1C (zinc finger C2HC-type containing 1C)
- DKK3 (dickkopf Wnt signaling pathway inhibitor 3)
- DLX4 (distal-less homeobox 4)
- ALX3 (ALX homeobox 3)
- KCNA6 (potassium voltage-gated channel subfamily A member 6)
- TCERG1 (transcription elongation regulator 1)
- NUS1P3 (NUS1 pseudogene 3)
- FOXG1 (forkhead box G1)
- RECK (reversion inducing cysteine rich protein with kazal motifs)
- DNAJC4 (DnaJ heat shock protein family (Hsp40) member C4)
- CLDN7 (claudin 7)
- EPHB1 (EPH receptor B1)
- ARHGAP32 (Rho GTPase activating protein 32)
- OXCT1 (3-oxoacid CoA-transferase 1)
- HS6ST1 (heparan sulfate 6-O-sulfotransferase 1)
- NUP133 (nucleoporin 133)
- CDK5RAP3 (CDK5 regulatory subunit associated protein 3)
- TMCO1 (transmembrane and coiled-coil domains 1)
- VAV3 (vav guanine nucleotide exchange factor 3)
- DEGS1 (delta 4-desaturase, sphingolipid 1)
- PCM1 (pericentriolar material 1)
- ACVR1 (activin A receptor type 1)
- AASDHPPT (aminoadipate-semialdehyde dehydrogenase-phosphopantetheinyl transferase)
- JMJD6 (jumonji domain containing 6, arginine demethylase and lysine hydroxylase)
- CISD1 (CDGSH iron sulfur domain 1)
- ELF5 (E74 like ETS transcription factor 5)
- HROB (homologous recombination factor with OB-fold)
- GIP (gastric inhibitory polypeptide)
- RUVBL1 (RuvB like AAA ATPase 1)
- FGA (fibrinogen alpha chain)
- DDX3X (DEAD-box helicase 3 X-linked)
- FXYD7 (FXYD domain containing ion transport regulator 7)
- CACNA1I (calcium voltage-gated channel subunit alpha1 I)
- CADM4 (cell adhesion molecule 4)
- C3 (complement C3)
- DMAC2L (distal membrane arm assembly component 2 like)
- PGGHG (protein-glucosylgalactosylhydroxylysine glucosidase)
- CALY (calcyon neuron specific vesicular protein)
- PRR15L (proline rich 15 like)
- C2CD2 (C2 calcium dependent domain containing 2)
- SH3BP5 (SH3 domain binding protein 5)
- NUSAP1 (nucleolar and spindle associated protein 1)
- BMP5 (bone morphogenetic protein 5)
- GPHN (gephyrin)
- CASP3 (caspase 3)
- DTX3 (deltex E3 ubiquitin ligase 3)
- UBE3C (ubiquitin protein ligase E3C)
- BHLHE40 (basic helix-loop-helix family member e40)
- ARHGAP25 (Rho GTPase activating protein 25)
- ARHGEF40 (Rho guanine nucleotide exchange factor 40)
- HLA-DMA (major histocompatibility complex, class II, DM alpha)
- MAPKAPK2 (MAPK activated protein kinase 2)
- NIPSNAP1 (nipsnap homolog 1)
- PRDX6 (peroxiredoxin 6)
- ARL3 (ARF like GTPase 3)
- BBIP1 (BBSome interacting protein 1)
- ASMT (acetylserotonin O-methyltransferase)
- PUM2 (pumilio RNA binding family member 2)
- TFDP1 (transcription factor Dp-1)
- ASGR1 (asialoglycoprotein receptor 1)
- RPN1 (ribophorin I)
- CEP76 (centrosomal protein 76)
- ARIH2 (ariadne RBR E3 ubiquitin protein ligase 2)
- HFE (homeostatic iron regulator)
- RFC2 (replication factor C subunit 2)
- AKR1C1 (aldo-keto reductase family 1 member C1)
- EHBP1 (EH domain binding protein 1)
- TRIB1 (tribbles pseudokinase 1)
- DNMBP (dynamin binding protein)
- BMP7 (bone morphogenetic protein 7)
- DAXX (death domain associated protein)
- S100A13 (S100 calcium binding protein A13)
- TUBB6 (tubulin beta 6 class V)
- ABHD17A (abhydrolase domain containing 17A, depalmitoylase)
- GAPDH (glyceraldehyde-3-phosphate dehydrogenase)
- METRN (meteorin, glial cell differentiation regulator)
- ADM (adrenomedullin)

Set: CPC005 PC3 6H-trichostatin a-10.0
